# Irinotecan (hydrochloride)_MIA PaCa-2

Organism: Homo sapiens
Source: Harmonizome dataset Tahoe Therapeutics Tahoe 100M Perturbation Atlas
Set type: drug perturbation
Association: gene-drug perturbation associations by differential expression of gene following drug perturbation
Measurement: gene expression by RNA-seq

Irinotecan (hydrochloride) perturbation in MIA PaCa-2 cell line (Tahoe Therapeutics)

Increased expression (100):
ACTG1 TMSB4X ANKRD11 PGK1 RPL23 EIF1 LOC112694756 GARS1 SRRM2 WWTR1 AGAP1 WSB1 RPS12 YEATS2 RPS8 RABGEF1 GNPDA1 RPL35A KCNMA1 HLA-B EEF1A1 RPL37A PTK2 GBE1 ITPR3
RPL13A RPS6 HIVEP3 SERPINE1 TMSB10 P4HB FLNB EIF4H TNFRSF10B RBM25 UBR4 OGA PRRC2C RPL26 ATRX PLEC YWHAG ZFAND3 DENND1A PRRC2A PRELID2 RPL17-C18orf32 POLR2A RPL37 SQSTM1
RPS3 KDM4B PODXL EIF2S2 PER1 RPS20 LRRFIP1 ANKRD12 RPL7A HSPA8 ZNF292 RPS19 TRERF1 RPL11 ZMYND8 RPL28 BZW1 DIP2C PABPN1 RPS27A RPL5 PYGB RBM33 NIBAN2 RPLP2
MIDEAS PPP2R2A RPL19 HNRNPA2B1 SLCO4A1 KRT18 SUPT5H SMYD3 BCAS3 PNISR SMAD3 RPN1 DLG1 APOLD1 NACA RPL27 CAMTA1 SON AARS1 ERC1 RPL9 RPL4 LUC7L3 PPFIA4 IGF2BP3

Decreased expression (100):
GAPDH, HSPA5, HSP90B1, ERRFI1, TP63, CD44, ZFP36L1, POTEF, STAT1, DST, CANX, SEMA3A, TM4SF1, MT2A, SMURF2, BIRC3, ARHGAP5, SLC4A7, HSP90AA1, IFIT3, EIF2AK2, PHLDB2, HSP90AB1, RPS2, SEMA3C,
SCD, KMT2E, CXCL8, DDX60L, PHLDA1, DNER, NCEH1, TFPI, CALM2, EREG, MT1X, PARP14, ZNF217, BIRC2, SRGAP1, CENPF, CFAP299, PTPN12, PLSCR1, ADGRG6, SPAG9, IPO7, CLTC, CDK6, SERPINA3,
SLC38A2, SP100, ERO1A, PNPT1, COL5A2, ASAP1, VMP1, MACF1, RIGI, ITGB1, BNIP3L, SERPINB1, VDAC1, IFIT2, NT5E, UAP1, IFIH1, SOD2, CDCP1, OAS2, RAI1, SLC20A1, NPM1, ZSWIM6, SPIDR,
USP34, TXNIP, PAPOLA, CUL4B, GCLM, USP12, FERMT1, TSC22D2, PDE10A, UBXN4, MKI67, GPRC5A, RASAL2, TOR1AIP2, SYNE2, ANKHD1, DTX3L, PSD3, PLK2, TAOK1, PARP9, SDC4, IFI6, ARL6IP1, UBC
